BRD-K15563106_-666_MCF7_6.0_h_177.6_um
Homo sapiens, Harmonizome dataset LINCS L1000 CMAP Signatures of Differentially Expressed Genes for Small Molecules

Set type: small molecule perturbation
Association: gene-small molecule associations by differential expression of gene following small molecule perturbation
Measurement: gene expression by L1000 assay

Increased expression (86):
1060P11.3, ACADVL, APOLD1, ASNS, ASPN, ATF3, ATP2A3, AZGP1, BTG3, CCL20, CCN1, CCN2, CD1E, CD36, CDK16, CDKN2A, CES1, CHN2, CLDN3, CNPY3, COL11A1, CPB1, CTTN, CYB5A, DDIT4,
DEPP1, EGR1, EIF5A, ELOVL5, EMP1, FABP4, FABP7, FASN, FN1, GADD45B, GAS7, H1-2, H2AC6, H2BC12, H2BC12L, H2BC21, H2BC4, H2BC5, H2BC6, H2BC7, H2BC9, H3C10, KRT19, KRT23, LPL,
LRRC15, MAFF, MCTP1, MICAL2, MYC, NEAT1, NPY1R, PKP2, PNKP, POLR2E, PRAME, PSPH, RELB, SAT1, SCNN1A, SEMA3B, SERPINA1, SERPINA3, SERPINA5, SERPINF1, SIK1, SST, SYT1, TAGLN, TIMP3,
TMEM259, TNFAIP6, TNNT1, TPSAB1, TPSB2, TSC22D1, TUSC3, TYMP, VEGFA, WDR45, XBP1

Decreased expression (72):
- ASPM (assembly factor for spindle microtubules)
- ASXL2 (ASXL transcriptional regulator 2)
- ATF5 (activating transcription factor 5)
- ATP9A (ATPase phospholipid transporting 9A)
- AURKA (aurora kinase A)
- BAMBI (BMP and activin membrane bound inhibitor)
- BASP1 (brain abundant membrane attached signal protein 1)
- BLCAP (BLCAP apoptosis inducing factor)
- BLM (BLM RecQ like helicase)
- CALM1 (calmodulin 1)
- CCNE2 (cyclin E2)
- CCNF (cyclin F)
- CDC25A (cell division cycle 25A)
- CDCA4 (cell division cycle associated 4)
- CEBPA (CCAAT enhancer binding protein alpha)
- CENPE (centromere protein E)
- CENPF (centromere protein F)
- CRYBG1 (crystallin beta-gamma domain containing 1)
- DEGS1 (delta 4-desaturase, sphingolipid 1)
- DNAJB1 (DnaJ heat shock protein family (Hsp40) member B1)
- FEN1 (flap structure-specific endonuclease 1)
- GALNT3 (polypeptide N-acetylgalactosaminyltransferase 3)
- GRWD1 (glutamate rich WD repeat containing 1)
- H2AX (H2A.X variant histone)
- HMOX1 (heme oxygenase 1)
- HOXC6 (homeobox C6)
- HSPA1A (heat shock protein family A (Hsp70) member 1A)
- HSPH1 (heat shock protein family H (Hsp110) member 1)
- IFI44L (interferon induced protein 44 like)
- JADE2 (jade family PHD finger 2)
- JMJD6 (jumonji domain containing 6, arginine demethylase and lysine hydroxylase)
- KANK2 (KN motif and ankyrin repeat domains 2)
- KEAP1 (kelch like ECH associated protein 1)
- KIAA0485
- KIF14 (kinesin family member 14)
- KIF2C (kinesin family member 2C)
- LONP2 (lon peptidase 2, peroxisomal)
- MAN1C1 (mannosidase alpha class 1C member 1)
- MAPK6 (mitogen-activated protein kinase 6)
- MCM10 (minichromosome maintenance 10 replication initiation factor)
- MED1 (mediator complex subunit 1)
- METTL13 (methyltransferase 13, eEF1A N-terminus and K55)
- MSANTD2 (Myb/SANT DNA binding domain containing 2)
- NETO2 (neuropilin and tolloid like 2)
- NOP56 (NOP56 ribonucleoprotein)
- NQO1 (NAD(P)H quinone dehydrogenase 1)
- PCGF2 (polycomb group ring finger 2)
- PCNA (proliferating cell nuclear antigen)
- PDGFA (platelet derived growth factor subunit A)
- PIK3C2B (phosphatidylinositol-4-phosphate 3-kinase catalytic subunit type 2 beta)
- PLA2G15 (phospholipase A2 group XV)
- POLE2 (DNA polymerase epsilon 2, accessory subunit)
- POLG2 (DNA polymerase gamma 2, accessory subunit)
- POU2AF1 (POU class 2 homeobox associating factor 1)
- PPM1D (protein phosphatase, Mg2+/Mn2+ dependent 1D)
- PSMD11 (proteasome 26S subunit, non-ATPase 11)
- RABIF (RAB interacting factor)
- RALGDS (ral guanine nucleotide dissociation stimulator)
- RPP38 (ribonuclease P/MRP subunit p38)
- RPS6KA1 (ribosomal protein S6 kinase A1)
- RRM2 (ribonucleotide reductase regulatory subunit M2)
- SRSF2 (serine and arginine rich splicing factor 2)
- SRSF7 (serine and arginine rich splicing factor 7)
- TBX2 (T-box transcription factor 2)
- TCN1 (transcobalamin 1)
- TFPI (tissue factor pathway inhibitor)
- TMEM97 (transmembrane protein 97)
- TMX4 (thioredoxin related transmembrane protein 4)
- TSC22D2 (TSC22 domain family member 2)
- WIPF2 (WAS/WASL interacting protein family member 2)
- ZC3H4 (zinc finger CCCH-type containing 4)
- ZMIZ1 (zinc finger MIZ-type containing 1)
